Organism: Homo sapiens
Source: Enrichr library LINCS L1000 CRISPR KO Consensus Sigs
Set type: genes differentially expressed after knockdown, knockout, mutation or overexpression of the named gene
Resource: https://maayanlab.cloud/sigcom-lincs/#/Download

Up-regulated or higher (244):
ACP6, ACTA2, ACTR10, ADAM10, ADH1B, ADPRM, AK2, AKIRIN1, ALDH5A1, ALG8, ANP32A, ANP32E, ANXA1, ANXA3, APPL2, ARL6IP1, ARL6IP5, ARPC5, ASAP1, ASPM, ATAD2, ATP5F1C, ATP5MG, ATP5PD, ATP6V1D,
AZIN1, B3GNT2, BCL11B, BEX1, BPHL, BTG3, C7, CANX, CAPRIN1, CAPZA2, CARHSP1, CASK, CCNA2, CCNB1IP1, CCNB2, CCNG1, CCR5, CD2, CD3D, CD58, CDH2, CDKN3, CFI, CHI3L1, CHPT1,
CHRDL1, CKS2, CLNS1A, CNIH1, CNN3, CNOT8, COMMD10, CPVL, CRK, CRYZ, CXCL14, CYB5A, DAZAP2, DCK, DCLRE1C, DHTKD1, DKK1, DLAT, DLGAP5, DMAC2L, DPP8, DUT, EAPP, ECHDC1, EIF5,
ELAVL1, EML4, ESD, ETFA, ETV1, EXOC5, FABP7, FAM120A, FAM162A, FDX1, FOXA2, FZD6, GART, GDE1, GHITM, GLRX3, GLRX5, GLUL, GNAS, GPM6B, GTF2A2, HACD3, HINT1, HMMR, HNMT,
HNRNPF, HOXA5, HSPD1, IARS2, ID1, ID2, ID4, IFRD2, ITGA6, ITGAE, JPT1, KIF14, KRCC1, LEPR, LEPROT, LITAF, LMO4, LSM3, LTA4H, LTF, MAP2K6, MAPK14, MAT2B, ME2, MED6,
MEX3C, MGP, MIA, MMD, MOCS2, MRPL33, MRPL42, MRPS33, MTHFD1, MXI1, MYLK, NCK1, NDFIP1, NDUFB6, NDUFS4, NFATC3, NMB, NMD3, NNT, NOP10, NPM1, NRN1, NUSAP1, PAICS, PCLAF,
PDSS1, PFKP, PIGP, PJA2, PLAC8, POLR2K, PPA1, PRDX2, PRDX3, PRKAG2, PRKCH, PRNP, PSMA1, PSMA3, RAB4A, RAC2, RBBP4, RCN2, RFC2, RHEB, RNASET2, RNF130, RNF14, RNFT1, RPA3,
RPL26, RPL26L1, RPL29, RPL35A, RPL36AL, RPS5, RSL1D1, RSL24D1, S100B, SCD, SCP2, SDHD, SELENOP, SELENOT, SELL, SERF2, SERPINA3, SERPINF1, SET, SGPP1, SKAP2, SLC16A1, SLC25A15, SLC39A6, SMAD4,
SNRPE, SPAG4, SPRY1, SPRY2, SRP72, SRSF1, SRSF7, SSBP1, SSR1, STAT3, STEAP1, SUMO3, TAGLN2, TARBP1, TBP, TFDP1, TFPI, TGFBR2, TIMP3, TMEM126B, TMEM14B, TMEM230, TMEM258, TMEM70, TPGS2,
TRAM1, TSPAN31, TSPAN6, TXNDC9, TXNIP, TYMS, UBE2E3, UBE2G2, UCHL5, UQCRC2, USP14, YIPF5, YME1L1, ZBTB1, ZBTB35, ZDHHC6, ZNF207, ZNF22, ZNF586

Down-regulated or lower (246):
ABCC1 ABCC4 ABCC5 ABL1 ACKR3 ADAM9 ADCY9 ADGRG1 ADRB2 AEBP1 AHNAK2 AK1 AKAP12 ALDH3A1 ALOX5 AMPD2 ANPEP APBB2 AQP3 ARHGAP29 ARHGEF18 ASAP2 ASCC2 ATF3 ATF5
ATP2B1 ATP7B BGN BHLHE41 BICC1 BIN1 C5AR1 CA12 CALB1 CALML3 CASP2 CD44 CELSR1 CHST1 CHST15 CIAO3 CLCN7 CLIP2 COBL COL14A1 COL16A1 COL5A1 COL7A1 COX7A1 CPA3
CRELD2 CRISPLD2 CRYM DAB2 DBN1 DEGS1 DIPK1A DLK1 DOCK9 DST E2F2 ECM1 EHD2 ELF4 EMP3 FARP1 FGFR3 FKBP9 FLNC FOXL2 FSCN1 FTH1 FZD10 G6PD GABRE
GALNT7 GATAD2A GMPR GNG11 GNPTAB GOLIM4 GPRC5A GPX2 GREM1 GSDME GTF3C1 GTPBP1 HDLBP HEPH HIP1R HMGCS1 HMGCS2 HMOX1 HOMER3 HSPA1A HSPA6 IFI35 IFI6 IL1B IL6
INA INPP4B IPO13 ISLR ITGA5 ITGAV JAG1 JCHAIN JUP KCNJ16 KIAA0930 KIF16B KRT13 KRT17 KRT23 KRT8 LMNA LOXL2 LRP4 LRRC15 LYPD3 MAGEA1 MAGEA12 MAGEA3 MAGEA6
MAGEB2 MAMLD1 MAP1A MAP7 MAST2 ME1 MFAP3L MICAL1 MID1 MLLT11 MMP10 MN1 MPRIP MT1M MT1X MTCL1 MVP MX1 MYBL1 MYO1D NBL1 NEFH NELFB NID2 NKX3-1
NLRP2 NNMT NRIP1 NXN OSBPL10 OSR2 PARP12 PBX3 PDE10A PDE4A PDGFA PEG10 PELI1 PERP PFN2 PKP1 PLAGL1 PLEKHA5 PLXNB2 PLXNC1 PMP22 POU2AF1 PPP1R3C PPP1R7 PRAME
PRKCI PRKCSH PRUNE2 PTHLH PTPRD PXDN QPCT RAB8A RABAC1 RABEP2 RBPMS RCAN2 REEP1 RFTN1 RGS1 RIN2 RNF19B RRBP1 SAMSN1 SCGB1D2 SCGB2A2 SCUBE2 SDC1 SERPINE2 SF3A2
SFN SIK1 SIX2 SLC24A3 SLC27A3 SLC2A6 SLC38A1 SLC39A8 SLN SMTN SPOCK1 SPON2 SRGN SSBP2 STAB1 SYNM TACC2 TAP1 TBL1X TBXA2R TEAD4 TFF3 TGFB1I1 THBS1 THBS2
TLE4 TM9SF3 TMEM158 TMEM45A TNFAIP2 TNIK TPD52 TPSAB1 TPSB2 TRIM29 TUBA4A TUBB2A TUFT1 UBA1 UBR4 VCAN WDR13 WFS1 WNT5A XAB2 ZBTB38

Set: CHR2
